Vitamin K4_NCI-H596
Homo sapiens, Harmonizome dataset Tahoe Therapeutics Tahoe 100M Perturbation Atlas

Vitamin K4 perturbation in NCI-H596 cell line (Tahoe Therapeutics)

Set type: drug perturbation
Association: gene-drug perturbation associations by differential expression of gene following drug perturbation
Measurement: gene expression by RNA-seq

Increased expression (100):
COL5A2, EZR, POTEF, NALF1, NCOR1, GOLGA4, MKLN1, RABGAP1L, ATP1B1, RBM39, DDX17, MACF1, ITGB1, XPO1, PTPN12, TMSB4X, PABPC1, GPC6, GBE1, PTK2, DSCAM, ZNF638, SBF2, GIGYF2, SEMA3D,
PICALM, NF1, USP34, MAP4K5, ATXN1, PNISR, RPL19, HSPD1, TBC1D5, KDM2A, RUNX1, EIF4G3, PTBP3, DENND5B, IGFBP5, SYT1, EFNA5, VEGFA, CANX, NKD1, ZSWIM6, RAB7A, ZMYM2, SMURF2, DYRK1A,
TPM4, ERBIN, FTL, SPAG9, ENO1, ELL2, TBC1D22A, CPEB4, DOCK5, GFPT1, TXNRD1, APP, ANKRD12, TSC22D2, ERRFI1, ALCAM, LRBA, LAMC2, PPP1R15A, HNRNPU, ZC3HAV1, BRD2, TCF12, CSNK1A1, ESYT2,
RBPJ, GPHN, YWHAG, PLOD2, ADAMTS6, HSP90AB1, USP3, AOPEP, CTIF, OGA, BIRC3, RORA, CHD1, ADAM9, MARCHF7, PRRC2C, IGF2BP2, NBEAL1, DSTN, DOCK4, BRIP1, MYH9, GMDS, JMJD1C, TMTC2

Decreased expression (100):
GAPDH, VIM, HMGA2, UBC, LDHA, PTMA, TMSB10, CDH13, HSPA5, HSP90AA1, DCBLD2, PSD3, NAMPT, TPT1, ERO1A, EGFR, PDE4D, IMMP2L, STC1, PGK1, PARD3, NUP58, MT2A, MAP4K4, RPS6,
HSPH1, SLC2A3, KMT2C, RPL23, PKM, CNOT4, RLF, SERPINE1, KDM3A, TRIO, LRRFIP1, SMYD3, RPS12, DST, TNFRSF10B, GSK3B, THSD4, SAMD4A, TIMP3, EXT1, GPATCH2L, SMAD3, SRRM2, COG5, NDRG1,
ADAM10, RPS25, POLR2A, ZBTB20, GNB1, FNDC3A, NAP1L1, RABGEF1, RPS27A, CXCL8, IGFBP3, ROCK1, FN1, PPFIBP1, TAX1BP1, MAP4, SEMA3A, SETD5, RPS19, RPL12, AGO3, HM13, SECISBP2L, TBL1XR1, ASH1L,
DNAJA1, ELOVL5, ZCCHC7, ERGIC1, RPL5, COL5A1, UBE2D3, RYBP, KCNMA1, HERC4, MYCBP2, RAB2A, PDLIM5, ARHGEF12, RPL37A, SLC2A13, SIPA1L3, NEK7, RPS24, BBX, MYO6, DIAPH2, KIAA0319L, KMT2E, TLK1
